# SPATS2L

Organism: Homo sapiens
Source: Harmonizome dataset LINCS L1000 CMAP CRISPR Knockout Consensus Signatures
Set type: gene perturbation
Association: gene-gene associations by differential expression of gene A following perturbation of gene B
Measurement: gene expression by L1000 assay

spermatogenesis associated, serine-rich 2-like.  (NCBI Entrez Gene Database, 26010)

Increased expression (249):
RPS4Y1 CHI3L1 S100A2 H1-0 USP7 FGFR3 SLC16A1 CNN3 CD40 MMP12 LTF S100A9 DNAJA3 SCD CSRP3 PI3 CPA3 SLC6A8 DCXR MAGEA3 SLC37A4 GATM PLBD1 LY6D MMP9
EIF1AY CCNA2 AK4 EIF5A HSD11B1 ENO2 ALOX5 HP SIRT3 CA2 SLC4A1 KCNN4 CD2 PRKCA IGFBP2 DHRS3 CDC20 IKBKE SNCA LOX ACAT2 ELANE GARS1 S100A8 KDM5D
CD52 LYZ BIRC5 FASN CCNF HMBS PLTP GIMAP5 FLOT2 ZDHHC6 LTBP1 ARID4A MXI1 NTS HNRNPL ALDH2 AARS1 ARG1 LTB PRDX2 DLGAP5 PRIM1 SNCAIP GIMAP4 MS4A3
ACP6 SERPINB5 LAPTM5 LRIG1 SPRR1A DHCR7 CDH3 S100A12 DCK KRT17 SMCO4 BCL11A ALAS2 ACOT7 DEFA4 MICALL1 CYBB POLE2 NUCKS1 SPRR1B GLUL OLFM4 GGH JCHAIN KRT6B
RUBCNL LMNB1 CTSG EPHX2 SELENBP1 SPINK5 SORD GSAP MPO PIP4K2B GALNT12 NRN1 EPHB2 APOC2 RAPSN ACSL5 CD53 SELL TPX2 CLC LGALS13 SUCLG2 EPB42 IL1RN HMMR
MRTFB IL7R CXCL9 TMEM158 KRT1 KRT5 GANAB MSMO1 CA9 PSRC1 CHN1 IDE TRMT5 AHSP AQP9 FOXM1 C1R AGT CHPT1 HBD PFKL PCK2 ASH2L MPP1 SERPINB3
CDC42EP4 IDO1 SOX9 B3GNT1 NDRG2 LCK PMEL KRT6A KLF9 ADI1 DNMT3A HCRT BPI DUSP22 TAL1 FABP1 MYBL2 CASP2 PRUNE1 NHERF1 EIF2AK2 MNDA CD59 CD3E H1-10
MCM2 HAUS4 SRC RPA3 TBL1X MTARC1 KRT13 CCL22 PDIA3 CETN2 PYCR1 DMTN CST7 ALDOC TSPAN5 ALG6 LCP1 GLB1 UQCRC1 MCM5 ANP32A AZU1 IL2RB BACE2 NCAPD2
NEK2 PSIP1 WASF2 RAB13 ACTN1 CST3 SLC22A4 EPAS1 KIF1B THYN1 CASC3 SUB1 CSF2RB CTNNB1 GPX1 SET PRF1 ADH5 NUSAP1 TMT1A CYP2C9 ANXA6 NSL1 RAB20 ZNF672
PIR COPS7A ZDHHC4 ALDH6A1 LEF1 PSTPIP1 SPCS3 SERPINB4 MTHFD1 UBE2C EMP3 GINS1 ANKS1B CDCA4 FCMR UNC119B IMPA2 NQO1 SPOCK2 TM6SF1 AQP4 IGSF6 PRAME CHMP6

Decreased expression (248):
GAPDH, IFIT1, HSPA1A, TFPI2, IFI27, PROM1, ISG15, SCGB2A1, PTGER4, APOD, DKK1, MX1, PLK2, XIC, IER5, SCGB1D2, AMIGO2, LAMB1, SGK1, SCGB2A2, PLAAT3, PEG10, HSPA6, MAP7, AMOTL2,
GADD45A, FLRT3, REEP1, CRYAB, GULP1, NOTCH2NLA, COL15A1, CASP10, PLEKHM1, TGFA, HMOX1, HSPB8, CDKN1A, FHL2, DYNLL1, NVL, PAPSS2, TNFRSF10B, SLC1A1, TAC1, SCUBE2, AHR, RBPMS, MFAP5, PIP,
MGLL, EPCAM, DEPTOR, CX3CR1, ABCB1, TSPAN13, SERPINB2, CCN2, KLF6, THBS2, PELI1, OSR2, TUFT1, MATN2, TENT5A, IRS1, MYOF, GPRC5A, SPINK2, FNDC3B, HERC6, KLHL41, COL14A1, TGFBR3, CCNG2,
ADGRG2, PERP, DEGS1, DUSP5, VNN1, AREG, CLDN3, GEM, ADCY9, INA, AKR1C1, TM9SF3, GOLGA8H, TTC39A, CTBP2, NRCAM, S100A11, JMJD6, AZGP1, DNAJC6, SERPINA5, KLK5, PRSS23, RPS27L, ZDHHC11,
FHL1, DNAJC12, IFI44, JMJD1C, L1CAM, RND3, NEU1, ADGRG6, GPNMB, EEF1A2, GALNT14, AKR1C3, OSBPL10, ADAMTS5, GATA6, OAS3, PTHLH, MVP, PDGFRL, VLDLR, RGS5, ARHGAP29, IFI6, DCN, PIEZO2,
CLEC3B, H2BC5, ADGRF5, IFIT3, TXN, SAMD4A, SYT1, TTLL7, CAV1, SLCO3A1, TSC22D2, CTSD, ARMCX1, PPP1R15A, H2BC12, MEG3, CAV2, HDAC9, PHLDA2, INPP4B, LIMCH1, MYO6, KCNJ16, ATP6V1G1, NPY1R,
STAT1, COL4A1, NID2, ADAMTS1, MMP1, MBD1, EHD3, NR0B1, DCLK1, RAB9A, JAK1, CHGB, IFI44L, TIGAR, SLC34A2, DDAH1, MPDZ, EXT1, C3orf52, PNMA8A, SNAP25, LY6E, CMAHP, AKR1B1, IPO13,
ASS1, LAT2, MYO1B, SRPX, EPB41L3, CYP1B1, VAMP8, MICAL1, DKFZP586I1420, SLC31A2, IRF7, RET, AKR1C2, BTG2, IL6, LOC283683, SNAI2, EFHD1, SCG5, EGR1, CAPN2, RSRP1, BAZ2B, THBS1, PPP1R9A,
SASH1, DUSP10, CDK7, MEN1, RNF103, ABAT, PTPN13, SMPX, PMAIP1, CTSA, DST, CST1, PPFIBP1, RTCA, ATP6V0E1, SLC38A1, IGF1R, IGF2R, ABCA8, ZDHHC7, STS, ADRB2, SIX1, ENPP1, RYBP,
PLAAT4, ESR1, TIPARP, PTK2B, ARMCX3, PFDN4, LGALS3BP, PABPC4, RSAD2, SMPDL3A, LMCD1, RAP1GAP2, RCAN2, RALA, BICC1, H2AC6, NR2F2, SFRP4, MXRA5, FXR1, CDV3, RUNX1T1, RABGGTB

Link: https://ncbi.nlm.nih.gov/gene/26010
